Set: LJP006 A375 24H-A443654-3.33
Species: Homo sapiens
Database: Enrichr library LINCS L1000 Chem Pert
Set type: genes differentially expressed after treatment with a drug or compound
Resource: https://clue.io/

Up-regulated or higher (91):
GAD1, FHL1, GUCY1B1, TMT1A, CXCL9, AKAP8L, TWIST1, MT1E, CCN1, ATF3, NUPR1, PDE8B, PDE2A, IRF8, CCN3, MT1M, P4HTM, G0S2, AQP1, MINDY1, COL11A1, GAL, LGALS2, C3, CXCR4,
XIST, THBS4, ADH1B, GPNMB, SERPINA1, SFRP4, AMPH, SCGB2A2, PER2, C1R, GUCY1A1, SERPINF1, CPE, MT1F, NR4A1, ASPN, F3, FBLN1, GADD45B, AOX1, RTN1, MFAP5, GALNT3, CHI3L1, RSL1D1,
MT1X, THBS1, MAFB, LYN, GPX3, RAB11FIP1, AREG, ANGPTL2, ALB, EPHX1, EGR1, FGL2, FLRT2, C2CD2, CLU, ZNF91, BTG2, SCG5, MICAL2, AGT, LOX, IDO1, SPON1, NIBAN1, DPT,
ZNF264, SCGB2A1, SLC1A3, BEX4, CASP1, CCL19, FOLR1, FOSB, PSTPIP2, ITM2A, ZNF468, ADIRF, DENND1A, TSPAN7, CLEC10A, H1-2

Down-regulated or lower (35):
- ALDH1A1 (aldehyde dehydrogenase 1 family member A1)
- ATP1B1 (ATPase Na+/K+ transporting subunit beta 1)
- AURKA (aurora kinase A)
- CASP7 (caspase 7)
- CCNA2 (cyclin A2)
- CEACAM6 (CEA cell adhesion molecule 6)
- CEMIP2 (cell migration inducing hyaluronidase 2)
- CEP15 (centrosomal protein 15)
- CLCN3 (Cl-/H+ antiporter 3)
- DAG1 (dystroglycan 1)
- DDIT4 (DNA damage inducible transcript 4)
- DLGAP5 (DLG associated protein 5)
- DNAJA1 (DnaJ heat shock protein family (Hsp40) member A1)
- HOXB7 (homeobox B7)
- HPGD (15-hydroxyprostaglandin dehydrogenase)
- HSPA1A (heat shock protein family A (Hsp70) member 1A)
- HSPA2 (heat shock protein family A (Hsp70) member 2)
- HSPA8 (heat shock protein family A (Hsp70) member 8)
- IDI1 (isopentenyl-diphosphate delta isomerase 1)
- KDM3A (lysine demethylase 3A)
- KEAP1 (kelch like ECH associated protein 1)
- LIMCH1 (LIM and calponin homology domains 1)
- MAP3K4 (mitogen-activated protein kinase kinase kinase 4)
- NETO2 (neuropilin and tolloid like 2)
- PLIN2 (perilipin 2)
- PPP3CA (protein phosphatase 3 catalytic subunit alpha)
- RASA1 (RAS p21 protein activator 1)
- S100A7 (S100 calcium binding protein A7)
- S100P (S100 calcium binding protein P)
- SCEL (sciellin)
- SLC16A3 (solute carrier family 16 member 3)
- SLC1A1 (solute carrier family 1 member 1)
- TLR4 (toll like receptor 4)
- TUBB3 (tubulin beta 3 class III)
- TUBB4B (tubulin beta 4B class IVb)
